Organism: Mus musculus
Source: Enrichr library RNAseq Automatic GEO Signatures Mouse
Set type: genes differentially expressed between conditions of a GEO RNA-seq study

Up-regulated or higher (250):
9930111J21Rik2 Abca9 Ada Aif1 Akr1c13 Anapc13 Ankle1 Apoe Arhgef39 Asf1b Atp5f1e Atp5if1 Atp5me Atp5mf Atp5mj Atp5mk Atp5pd Bank1 BC147527 Bex6 Birc5 Bloc1s1 Bmyc Brca2 Bst2
C1qa C1qb C1qc Cadm1 Calml4 Card11 Cbr2 Ccl12 Ccnb2 Ccnd1 Ccr2 Cd163 Cd300e Cd300lg Cd72 Cd74 Cd79b Cd81 Cdc20 Cdca3 Cdca5 Cdca8 Cdkn2c Cenpa Cenpe
Cenpf Cenpq Cenps Cep85 Chd6 Ckb Cks1b Clec10a Clec4b1 Col14a1 Col1a2 Commd4 Cox20 Cox6b1 Cox6c Coxfa4 Crip1 Cyp4f18 D8Ertd738e Ddb2 Dennd5b Derl3 Dlgap5 Dmac1 Dut
Ect2 Eid1 Eno3 Erp29 Exosc5 Exosc6 Fcgrt Fcrl2 Fgd2 Fgl2 Fignl1 Fkbp4 Folr2 Fosb Gm10108 Gm15387 GM20390 Gm21596 Gm9843 Gmfg Gpr183 Gpr34 Gpx3 Grcc10 H2-Aa
H2-Ab1 H2-DMa H2-DMb1 H2-Eb1 H2az1 H2az2 Hdac9 HIST1H2AP Hmgb1 Hmgb2 Hmmr Hpgds Hsd17b8 Ifi213 Ifi27l2a Ighm Irag1 Kif22 Kif2c Klhl6 Knl1 Knstrn Lars2 Lifr Lig1
Limd2 Sap25 Lsm6 Lsm7 Lsp1 Luc7l3 Ly86 Mad2l2 Maf Marcks Mcrip1 Mef2c Micos10 Miga1 Mmachc Mov10 Mrc1 Mrpl33 Mrps21 Mrps25 Ms4a7 mt-Nd2 mt-Nd4 Myl6 Nap1l1
Ndufb10 Ndufb11 Ndufb7 Ndufc2 Ndufs7 Nfkb1 Npl Nrm Nusap1 Nxpe1-ps Osgep Park7 Pbk Pclaf Pet100 Pkmyt1 Pld4 Pmf1 Pola1 Pomp Pparg Ppcdc Ppia Prxl2b Psmb8
Psme1 Ptma Ptpn18 Pttg1 Ramp1 Rbis Rcn3 Rgs10 Rgs18 Rpl10 Rpl13a Rpl21 Rpl23 Rpl23a Rpl31 Rpl35a Rpl36 Rpl37a Rpl38 Rpl41 Rplp1 Rplp2 Rps11 Rps12l1 Rps15
Rps20 Rps24 Rps28 Rps29 Rps5 Rps7-ps3 Rpsa S100a13 Sdhaf4 Sem1 Serf2 Serpinb1a Sh2d1b1 Sirpb1a Ska1 Slamf9 Smagp Smim10l2a Snhg11 Snrpd1 Snrpg Spc24 Srsf5 St3gal6 Stmn1
Stxbp6 Sub1 Sult1a1 Tacc3 Tasl Timm10b Tk1 Tma7 Tmem141 Tmem176a Tmem176b Tmsb4x Tomm6 Tpt1 Trf Trim59 Tspan13 Tspan32 Ttk Tyms Ufc1 Uqcr11 Uqcrq Zfp280d Zfp968-ps

Down-regulated or lower (250):
Aars1, Ackr3, Acly, Acod1, Adam8, Adamtsl5, Afg3l2, Ahnak2, Akr1c18, Aldh2, Alg2, Mak, Ampd3, Angptl2, Ankrd13b, Anpep, Ap5z1, Arg2, Arhgap29, Armc5, Asns, Atg2a, Atp1b3, Atp2a2, Atp6v1a,
Atp6v1b2, Bcas3, Bhlhe40, Bicd2, Blcap, Bmi1, Bmx, Boc, Btbd10, C9orf72, Calu, Cast, Cav2, Ccrl2, Cd274, Cd38, Cerk, Cfap157, Chpf2, Cipc, Clcn7, Clec4e, Clmp, Cln5, Csf3,
Ctsd, Cybb, Dag1, Dcaf5, Dctn1, Ddi2, Dpp8, Dram1, Eaf1, Emilin1, Ero1a, Ets2, Exoc2, F10, F7, Fam20c, Fblim1, Fbxl5, Fbxo30, Fem1c, Flot2, Fut2b, Fyttd1, Fzd1, Gaa,
Gab1, Galns, Galnt6, Gbe1, Gdpd1, Gla, Gm10359, Gm12671, Gm2287, Gm26920, Gm28036, GM28048, Gm37493, Gmfb, Gpam, Gpat4, Gpnmb, Grina, Gsr, Hbp1, Hgsnat, Hid1, Hilpda, Hk1, Hk3,
Hmga1, Hpse, Idh1, Igsf6, Igsf8, Ikbkg, Il12a, Il1a, Il7r, Irf2bpl, Irf8, Itgam, Itgb1, Itgb2, Itgb7, Jak1, Jak2, Kctd20, Kmt5a, Kremen1, Lamp1, Lcor, Lhfpl2, Lims2, Lipc,
Lipn, Litaf, Lox, Lrp10, Lrrc8d, Lyrm7, Mapkapk2, Med15, Mfn1, Mmp14, Msantd4, Mvp, Mxi1, Naglu, Nherf1, Niban2, Nsf, Nsun2, Or1o4, P2ry2, Papss2, Pcyt1a, Peds1, Penk, Pfkl,
Pgam1, Pira2, Pirb, Pkm, Pld2, Plek, Plod3, Plpp3, Plxna1, Pnma1, Pnpla8, Prdx6, Psen1, Psmd2, Ptp4a1, Pwwp4c, Pygl, Rab20, Rab6a, Raf1, Rai14, Rest, Rmc1, Rnf128, Rnf149,
Rragc, Sbno2, Scd2, Sec24d, Sgk1, Sgms2, Sgpl1, Spp1, Sirpa, Slc16a3, Slc17a5, Slc1a4, Slc23a2, Slc25a44, Slc27a4, Slc35a1, Slc38a12, Slc39a14, Slc3a2, Slc44a1, Slc66a3, Slc6a12, Slc71a2, Slc7a11, Snx7,
Soat1, Stk38, Stom, Stoml1, Stx3, Surf4, Susd2, Syt3, Syt5, Tapt1, Tbk1, Tchh, Tex10, Thbs1, Tlr2, Tlr6, Tmeff1, Tmem65, Tmx4, Tnfaip2, Tnfaip3, Tollip, Tor4a, Trappc8, Trpv2,
Ttc7b, Twf1, Ubap1, Ubash3b, Ubxn6, Ugdh, Ugp2, Ugt1a6a, Usb1, Usp33, Uspl1, Vcan, Vegfa, Vps35, Washc2, Xxylt1, Zbtb7a, Zc3h14, Zfp1009, Zfp174, Zfp268, Zfp654, Zfp790, Zfp939, Zswim4

Gene list: Imaging Recruited Contributions Wallerian GSE152206 1
Study: GSE152206
